# imatinib DB00619 human GSE23743 sample 2763

Organism: Homo sapiens
Source: Enrichr library Drug Perturbations from GEO
Set type: genes differentially expressed after treatment with a drug or compound
Resource: http://www.ncbi.nlm.nih.gov/geo/

Up-regulated or higher (246):
SSBP2 TUBA1A SLC38A2 LOC100507315 EIF3L ISCU VPS35 RTN4 CD81 EIF4G2 DECR1 LTA4H RPL30 DDIT3 HMGB1 RBMX RPS3A UQCRB EIF1 CCNI SAT1 ROCK1 BTN3A2 HSD17B11 HLA-E
DCK FTL NREP P2RX5 PIK3CD KCNK12 OSBPL8 RPLP2 LEF1 RPL31 GDI2 RPL13A HDGF INTS8 OFD1 SDHAP1 DDX17 QRSL1 MT2A RPS21 VPREB3 VIM HLA-B RPLP0 H1-10
OLA1 SDHA PTENP1 RPL23 DDX5 HPS4 TOMM7 SEC62 RPS12 NPC2 RIMS3 TRAPPC8 RPS25 SOX4 TMSB10 NDUFB4 IGBP1 PPP2R5C ALDH5A1 IGLL1 RPS20 KTN1 EVI2A RPS8 RPL34
ACTG1 RPS27 TCL1A RPLP0P6 MME B2M ADD3 HLA-J HNRNPH1 ATF4 RTRAF POU2AF1 SF3B1 MT1H SSR2 LAPTM5 NGLY1 RPL22 MAN1A1 SNHG32 PTPRK HLA-A EEF1G PMAIP1 GLRX
MEX3C RPL5 RPS15A EIF2AK3 BLNK DUSP2 ZNF91 SH3BGRL KCMF1 EEF1A1 RPL38 NFKBIA YY1AP1 MT1HL1 NRIP1 ATP5MG RPL13 PFKL TCF3 MYB MT1X EVI2B CAMLG RPS27A ADA
EEF2 GLUL CCNG1 UBC RPS2 COPB1 TCEA1 H3P6 GALNT2 PSMG2 AKAP12 RPS29 ARID5B MT1F LGALS1 CLEC2D NSA2 ARHGEF18 TOP2A RPS6 EIF3F EEF1A1P9 RPL39 HLA-G TMEM131L
CDKN1B FLT3 PABPC3 YPEL5 PTGER4 RPS19 DNTT NT5C2 TXNL1 PDCD6IP NR3C1 EIF4A2 RPS16 SERINC5 EIF1B RPL29 POLB EIF4A3 QARS SLC35E3 AARS1 PFDN5 RNF187 BACH2 NID2
H3-3B DEPP1 ARHGAP15 RPL12 SDCBP CYFIP2 IRAG2 RAG1 NOP53 PCMTD2 BIRC2 EIF3H MT1E NBPF15 ICAM2 RAD21 CCL3 POLR1D RPL35A RPL21 RPL23A IGFBP7 RLIM RPL27A ELF1
ITGAE ECHS1 STK38 PNRC2 IGLL3P TCF12 RPS14P3 ZMIZ1 EIF3D MYLK3 COPS5 FLI1 RPL37 GPX4 TOP2B RPS4X NAP1L1 TPT1 RPL18AP3 HMGB2 TXNIP HLA-F FNTA ZFP36L2 RGS1
NUSAP1 CD79B CXCR4 GABARAP GNB1 NUCB2 RPL15 XPOT XPO1 H4C3 HIF1A CD24 CD58 IGK PXDN BCL6 ACTB ERP29 RPS17 HLA-C LAPTM4A

Down-regulated or lower (354):
ACAT1, ACAT2, ACLY, ACTR3, AGPAT5, AHCY, AHSA1, AKR1A1, AKR1B1, ALDOA, AMD1, ANP32E, ANXA2, APEX1, ARHGDIB, ARPC2, ARPC3, ARPC5L, ATP1B3, ATP5F1B, ATP5F1E, ATP5MC1, ATP5MC3, ATP5MF, ATP5PB,
ATP5PD, ATP5PF, ATP6V1B2, BANF1, BLOC1S5, BNIP3, BNIP3L, BZW2, C1QBP, C8orf33, CACYBP, CALM1, CALM2, CAP1, CASP1, CCND3, CCT2, CCT3, CCT4, CCT5, CCT7, CCT8, CD164, CD19, CD52,
CD53, CD69, CD74, CDC123, CDK2AP1, CDK4, CFL1, CHCHD2, CISD1, CLIC1, CLNS1A, CMPK1, CNBP, CORO1A, COX5A, COX6C, COX7A2, COX7B, CSGALNACT1, CSNK2B, CUTA, CYBA, CYC1, CYCS, DAD1,
DARS1, DCTPP1, DDIT4, DDX21, DEAF1, DHX15, DKC1, DPYSL2, DTL, DUSP6, DUT, EBNA1BP2, ECM1, EGR1, EIF3CL, EIF3I, EIF4A1, ELOC, ENO1, ENOPH1, ERH, FABP5, FAM162A, FBL, FCMR,
FDFT1, FEN1, FKBP11, GAPDH, GBE1, GCSHP5, GINS1, GINS2, GLO1, GMFG, GMNN, GNL3, GOLGA7, GPI, GPX1, GSDME, GSTO1, H2AZ1, HIGD1A, HLA-DRA, HLA-DRB1, HMGN1, HMGN2, HNRNPA1P10, HNRNPA2B1,
HNRNPA3, HNRNPAB, HNRNPD, HNRNPK, HPRT1, HSP90AA1, HSP90AB1, HSP90B1, HSPA5, HSPA8, HSPA9, HSPB1, HSPD1, HSPE1, IARS1, ID3, IDI1, IER2, IFITM1, IFITM2, IFITM3, IL1B, IMP3, ITM2B, ITM2C,
JCHAIN, KARS1, LAP3, LAPTM4B, LAT2, LDHA, LDHB, LEMD3, LPAR6, LRRC59, LSM7, LYPLA1, MACROH2A1, MAD2L1, MANF, MCM2, MCM3, MCM4, MCM6, MEF2C, MIF, MORF4L2, MRC1, MRPL15, MRPL18,
MRPL23, MRPL3, MRPS28, MSMO1, MSN, MTCH2, MTHFD1, MYC, NAA50, NASP, NCF4, NDUFA1, NDUFA13, NDUFA3, NDUFAB1, NDUFB2, NDUFB3, NDUFB6, NDUFB8, NDUFS6, NHP2, NME1, NME1-NME2, NOLC1, NOP10,
NOP56, NPM1, NPY, NUCLEOLIN, NUTF2, ODC1, P4HA1, PA2G4, PABPC1, PAICS, PARK7, PARP1, PCLAF, PCNA, PDIA3, PDIA6, PEBP1, PFAS, PFN1, PGAM1, PGK1, PHB1, PITPNB, PKM, PLP2,
PNP, POMP, POU4F1, PPA1, PPIA, PPIB, PRDX1, PRDX3, PRDX4, PRDX6, PRMT1, PSMA4, PSMA6, PSMA7, PSMB1, PSMB3, PSMC3, PSME1, PSME2, PSMG1, PTGES3, PTPN6, RAC2, RAN, RANBP1,
RBBP7, RBBP8, RBM3, RBX1, RFTN1, RGS19, RHOA, RNASET2, RPA1, RPL10, RPL11, RPL19, RPL36AL, RPL37A, RPL4, RPL41, RPL8, RPN2, RPS26, RPS27L, RPS3, RPS4Y1, RPS7, RPSA, RRM2,
RUVBL1, S100A4, SASH3, SDF2L1, SEC31B, SEC61B, SEH1L, SERBP1, SET, SH3BGRL3, SLBP, SLC20A1, SLC25A3, SLC25A32, SLC25A5, SLC25A6, SLC43A3, SNRPB, SNRPB2, SNRPD1, SNRPD2, SNRPD3, SNRPE, SNRPF, SNRPG,
SNU13, SOCS2, SOD1, SPATS2L, SPCS1, SPCS2P4, SPRY2, SRM, SRP14, SRSF1, SRSF2, SRSF3, SRSF7, SSBP1, SSR4, SUB1, SUMO3, SYNCRIP, SYPL1, TFRC, TIMM8B, TMA7, TMEM97, TMSB4X, TOMM20,
TOMM6, TPI1, TRA2B, TRMT112, TRMT5, TSPAN13, TUBA1B, TUBA1C, TUBA4A, TXN, TYMS, U2AF1, UBA2, UBE2N, UBL5, UQCR10, UQCR11, UQCRH, UQCRQ, VBP1, WIPF1, XBP1, XRCC6, YBX1, YRDC,
YWHAB, YWHAQ, YWHAZ, ZNF706

Study: GSE23743
